Organism: Homo sapiens
Source: Enrichr library Diabetes Perturbations GEO 2022
Set type: genes differentially expressed in disease samples or models against controls
Resource: https://appyters.maayanlab.cloud/#/Gene_Expression_T2D_Signatures

Up-regulated or higher (157):
POTEB3, CDHR4, GPR179, SIGLEC11, PHF24, PLD4, CAMK1G, COL11A2, PNLIPRP1, ATP1B2, PLCH2, GAST, GALNT15, CALCR, CACNA1G, ZDHHC22, PSD2, GPR141, CCDC187, GNB3, INSRR, GOLGA8K, VENTX, HOXC6, PNMA2,
SYCP2L, MCHR1, ZNF177, EIF4EBP3, TSPEAR, CELF5, C1GALT1C1L, CASP14, PCDHA2, AQP10, RPH3A, NPPC, ASMT, TCP10L, EIF4E1B, FOXE1, ROPN1B, IGSF21, SLC5A4, EMILIN3, INS, TREX2, TMEM191B, GPR42, GOLGA8Q,
RGSL1, PCP2, ADGRA1, SLC27A6, FNDC5, LILRA1, RD3, AMTN, TRPM5, OXGR1, AQP8, HAP1, RLN1, PLA2G2C, AMY2A, NSG1, NAT16, URGCP-MRPS24, IAPP, GABRA3, TM6SF1, RBPJL, FLRT1, SLC16A9, VRTN,
TLR8, SLC18A2, PABPC1L2A, RIMBP3C, NCAN, PGAM4, RHCE, FGF23, CLUL1, ZMAT4, SNCB, AMER2, PLGLB2, P2RX6, HSFX2, KLHDC9, SLC12A1, OPCML, PCK1, CX3CR1, SHANK3, GNGT2, CRYGD, OLIG1, CCR8,
RYR1, TRPC7, ELFN2, ATP6V1B1, PRR18, CHRNA2, CROCC2, CFC1B, RP1L1, ITPRIPL1, CARMIL2, GPR27, INSL4, CAMKV, TBC1D26, CERS3, ENHO, RGS9, RHBDL3, TAS2R5, XG, PDZD9, LILRB3, SORL1, ERICH6B,
NUTM2A, CD5, CD1E, PCDHGC4, NANOGP8, GNAT2, ABCC8, TSPAN32, EPX, CAPN14, AMT, RGS11, GPR84, SPATA45, LINGO4, RFPL2, CSNK2A3, EXTL1, RGS22, TRIM29, CTAGE1, GHRL, FGR, TCL1A, DCT,
SEC14L3, FDCSP, ECEL1, TMEM130, CABP7, CAPSL, PLP1

Down-regulated or lower (191):
TCHH, SERPINB3, NHLH2, PADI1, CRHR1, KRT16, WEE1, GALR2, GRIN2C, TTC16, FGF19, FRMPD2, FER1L6, GPR157, OXTR, PCDH19, ZFP42, SH3TC2, IL36RN, TRIM31, PCDH8, ASB11, PYGM, GPR6, ANKRD33,
FOXD1, MLC1, SLC17A8, CNTNAP5, CORO7-PAM16, HP, LAMA3, TYMS, TPTE2, KRT5, STMN4, IER5, ADAM21, OPN5, GRIP2, NT5DC4, GDF15, ZNF555, FDXR, AQP9, CTAGE6, PHLDA3, KCNQ4, DKK1, XIRP2,
DUX4, BBC3, PDZRN4, POU4F1, INPP5D, CREB3L3, ABCA12, RNF103-CHMP3, MEP1A, MYH8, TRIAP1, BFSP2, DIO3, KCNK2, EREG, TRPC5OS, PKHD1L1, EDN2, NWD2, BBOX1, MYEOV, SLC6A13, DLGAP2, SPINK5, DMRTA2,
TLX3, UBE2U, DMP1, GOLGA6D, TGM3, GLYATL1, SERPINC1, NR1D1, FCAMR, TBX15, CCL8, LCE1E, ARL14, KLHL41, SLCO1B3, ZNF57, CHEK1, SPACA6, FOSL1, SFN, CYP4F2, ACMSD, RNASE7, EIF3CL, BTLA,
TNFRSF10C, E2F7, NEFM, APOA1, LHX3, GPR87, NTS, ZIC5, PALMD, CPLX4, TBC1D3K, UGT2B11, HORMAD2, CABP5, TNFRSF10D, KCNJ1, NKX2-4, SERPINB4, CEMP1, SLC26A9, ORC1, THEMIS, SLC28A1, UGT1A1, BPIFC,
ASF1B, NUP210L, TNFRSF10A, TAF7L, ELAVL2, SALL3, ADAT3, SORCS3, CHRM1, OR10AD1, FAS, GOLGA6A, GOLGA6C, CEND1, APOB, SPATA12, IGF2BP3, LVRN, ZSCAN4, TEX22, TRIM40, UGT1A6, UGT2B4, ACOT12, MYH1,
PGA4, ACTBL2, OLAH, MEPE, FEZF2, ZNF77, CYP7A1, BUB1B-PAK6, LEP, MEP1B, CDT1, ACRV1, TDO2, TEX15, NPIPB9, CYP2C19, COL17A1, GRPR, CES1, NEFL, FBN2, CPLX3, KRTAP2-3, OOSP1, ZNF367,
ASB2, ACTA1, EDA2R, CCDC175, IPCEF1, PTHLH, ZNF556, IDI2, GRHL3, MEF2B, IL5, TMPRSS11A, CYP2C18, UGT2B7, PADI3, S100P

Gene set: GSE86611 GFP-vs-ASF1B Hs Islet
Study: GSE86611
